Organism: Homo sapiens
Source: Harmonizome dataset Tahoe Therapeutics Tahoe 100M Perturbation Atlas
Set type: drug perturbation
Association: gene-drug perturbation associations by differential expression of gene following drug perturbation
Measurement: gene expression by RNA-seq

Increased expression (100):
- FLNB (filamin B)
- NDRG1 (N-myc downstream regulated 1)
- PLEC (plectin)
- POTEF (POTE ankyrin domain family member F)
- LOC112694756 (uncharaterized LOC112694756)
- IGFBP3 (insulin like growth factor binding protein 3)
- FTH1 (ferritin heavy chain 1)
- MUC17 (mucin 17, cell surface associated)
- GRB10 (growth factor receptor bound protein 10)
- EZR (ezrin)
- MBOAT2 (membrane bound glycerophospholipid O-acyltransferase 2)
- MPRIP (myosin phosphatase Rho interacting protein)
- ITGB1 (integrin subunit beta 1)
- FAM107B (family with sequence similarity 107 member B)
- EEF2 (eukaryotic translation elongation factor 2)
- ERRFI1 (ERBB receptor feedback inhibitor 1)
- BNIP3L (BCL2 interacting protein 3 like)
- ERO1A (endoplasmic reticulum oxidoreductase 1 alpha)
- ESYT2 (extended synaptotagmin 2)
- HSPA8 (heat shock protein family A (Hsp70) member 8)
- UBA6 (ubiquitin like modifier activating enzyme 6)
- MYH9 (myosin heavy chain 9)
- DSPP (dentin sialophosphoprotein)
- SLC2A1 (solute carrier family 2 member 1)
- SRRM2 (serine/arginine repetitive matrix 2)
- TSC22D2 (TSC22 domain family member 2)
- LDHA (lactate dehydrogenase A)
- TNIP1 (TNFAIP3 interacting protein 1)
- EEF1A1 (eukaryotic translation elongation factor 1 alpha 1)
- ATP2B4 (ATPase plasma membrane Ca2+ transporting 4)
- APLP2 (amyloid beta precursor like protein 2)
- OPTN (optineurin)
- SF3B1 (splicing factor 3b subunit 1)
- MCL1 (MCL1 apoptosis regulator, BCL2 family member)
- ANXA2 (annexin A2)
- MXD1 (MAX dimerization protein 1)
- ARRDC3 (arrestin domain containing 3)
- FAM13A (family with sequence similarity 13 member A)
- CDH17 (cadherin 17)
- PCBP2 (poly(rC) binding protein 2)
- NCOR2 (nuclear receptor corepressor 2)
- ITPR3 (inositol 1,4,5-trisphosphate receptor type 3)
- SPAG9 (sperm associated antigen 9)
- RIOK3 (RIO kinase 3)
- BAIAP2L1 (BAR/IMD domain containing adaptor protein 2 like 1)
- CAPRIN2 (caprin family member 2)
- PICALM (phosphatidylinositol binding clathrin assembly protein)
- RNASE1 (ribonuclease A family member 1, pancreatic)
- TPM3 (tropomyosin 3)
- CTBP2 (C-terminal binding protein 2)
- KIRREL1 (kirre like nephrin family adhesion molecule 1)
- NUP58 (nucleoporin 58)
- EIF4H (eukaryotic translation initiation factor 4H)
- TMBIM6 (transmembrane BAX inhibitor motif containing 6)
- DHRS9 (dehydrogenase/reductase 9)
- PPP1R15A (protein phosphatase 1 regulatory subunit 15A)
- MSN (moesin)
- SPTBN1 (spectrin beta, non-erythrocytic 1)
- RCOR1 (REST corepressor 1)
- FXR1 (FMR1 autosomal homolog 1)
- GPRC5A (G protein-coupled receptor class C group 5 member A)
- UBR5 (ubiquitin protein ligase E3 component n-recognin 5)
- DNAJB6 (DnaJ heat shock protein family (Hsp40) member B6)
- SEMA3B (semaphorin 3B)
- PMM2 (phosphomannomutase 2)
- ITGB4 (integrin subunit beta 4)
- CD59 (CD59 molecule (CD59 blood group))
- NBAS (NBAS subunit of NRZ tethering complex)
- RHOA (ras homolog family member A)
- ATG16L1 (autophagy related 16 like 1)
- KIF16B (kinesin family member 16B)
- CCNY (cyclin Y)
- EPHA2 (EPH receptor A2)
- TNFRSF6B (TNF receptor superfamily member 6b)
- EGR1 (early growth response 1)
- HSP90AB1 (heat shock protein 90 alpha family class B member 1)
- DSG2 (desmoglein 2)
- PTPRJ (protein tyrosine phosphatase receptor type J)
- NAB1 (NGFI-A binding protein 1)
- ZMIZ1 (zinc finger MIZ-type containing 1)
- BHLHE40 (basic helix-loop-helix family member e40)
- PPARD (peroxisome proliferator activated receptor delta)
- SUCO (SUN domain containing ossification factor)
- HNRNPA1 (heterogeneous nuclear ribonucleoprotein A1)
- FA2H (fatty acid 2-hydroxylase)
- SLK (STE20 like kinase)
- HPCAL1 (hippocalcin like 1)
- ITPRID2 (ITPR interacting domain containing 2)
- PJA2 (praja ring finger ubiquitin ligase 2)
- SMG1 (SMG1 nonsense mediated mRNA decay associated PI3K related kinase)
- MED15 (mediator complex subunit 15)
- HSPG2 (heparan sulfate proteoglycan 2)
- JUP (junction plakoglobin)
- FOS (Fos proto-oncogene, AP-1 transcription factor subunit)
- CORO1C (coronin 1C)
- MXI1 (MAX interactor 1, dimerization protein)
- AHNAK2 (AHNAK nucleoprotein 2)
- DPYSL2 (dihydropyrimidinase like 2)
- LRRFIP1 (LRR binding FLII interacting protein 1)
- ZEB1 (zinc finger E-box binding homeobox 1)

Decreased expression (100):
- TMSB10 (thymosin beta 10)
- TPT1 (tumor protein, translationally-controlled 1)
- SMURF1 (SMAD specific E3 ubiquitin protein ligase 1)
- GAPDH (glyceraldehyde-3-phosphate dehydrogenase)
- VCAN (versican)
- VIM (vimentin)
- ASPH (aspartate beta-hydroxylase)
- S100A10 (S100 calcium binding protein A10)
- ITGA2 (integrin subunit alpha 2)
- ARPC1B (actin related protein 2/3 complex subunit 1B)
- SLC20A1 (solute carrier family 20 member 1)
- PTMA (prothymosin alpha)
- PTPRR (protein tyrosine phosphatase receptor type R)
- RPS24 (ribosomal protein S24)
- RPLP2 (ribosomal protein lateral stalk subunit P2)
- ARHGAP5 (Rho GTPase activating protein 5)
- DDX60L (DExD/H-box 60 like)
- ZBTB20 (zinc finger and BTB domain containing 20)
- CDCP1 (CUB domain containing protein 1)
- PLAUR (plasminogen activator, urokinase receptor)
- CAB39 (calcium binding protein 39)
- TXNRD1 (thioredoxin reductase 1)
- FTL (ferritin light chain)
- EHBP1 (EH domain binding protein 1)
- RPS8 (ribosomal protein S8)
- RPL35A (ribosomal protein L35a)
- GREB1L (GREB1 like retinoic acid receptor coactivator)
- HSPA5 (heat shock protein family A (Hsp70) member 5)
- DCBLD2 (discoidin, CUB and LCCL domain containing 2)
- RBM25 (RNA binding motif protein 25)
- RPL23 (ribosomal protein L23)
- AGAP1 (ArfGAP with GTPase domain, ankyrin repeat and PH domain 1)
- ARL6IP1 (ARL6 interacting reticulophagy regulator 1)
- CD2AP (CD2 associated protein)
- RPL12 (ribosomal protein L12)
- RPL9 (ribosomal protein L9)
- RPLP1 (ribosomal protein lateral stalk subunit P1)
- OXR1 (oxidation resistance 1)
- RPS6 (ribosomal protein S6)
- RPL8 (ribosomal protein L8)
- RPS23 (ribosomal protein S23)
- SDC4 (syndecan 4)
- MAP3K2 (mitogen-activated protein kinase kinase kinase 2)
- EFNA5 (ephrin A5)
- VMP1 (vacuole membrane protein 1)
- MYOF (myoferlin)
- RESF1 (retroelement silencing factor 1)
- NT5C2 (5'-nucleotidase, cytosolic II)
- RPL36A (ribosomal protein L36a)
- WASF2 (WASP family member 2)
- KLF6 (KLF transcription factor 6)
- PDE4D (phosphodiesterase 4D)
- IMMP2L (inner mitochondrial membrane peptidase subunit 2)
- DOCK5 (dedicator of cytokinesis 5)
- RAD21 (RAD21 cohesin complex component)
- YWHAB (tyrosine 3-monooxygenase/tryptophan 5-monooxygenase activation protein beta)
- MT2A (metallothionein 2A)
- B4GALT5 (beta-1,4-galactosyltransferase 5)
- BMPR2 (bone morphogenetic protein receptor type 2)
- EIF1 (eukaryotic translation initiation factor 1)
- ATG12 (autophagy related 12)
- SAMD9 (sterile alpha motif domain containing 9)
- ZNFX1 (zinc finger NFX1-type containing 1)
- LY6E (lymphocyte antigen 6 family member E)
- FUS (FUS DNA/RNA binding protein)
- RPL28 (ribosomal protein L28)
- IRF2BP2 (interferon regulatory factor 2 binding protein 2)
- HIBADH (3-hydroxyisobutyrate dehydrogenase)
- SERPINB1 (serpin family B member 1)
- RPL7A (ribosomal protein L7a)
- PARP14 (poly(ADP-ribose) polymerase family member 14)
- RPL37A (ribosomal protein L37a)
- MYL12A (myosin light chain 12A)
- S100A4 (S100 calcium binding protein A4)
- NEK7 (NIMA related kinase 7)
- RPL31 (ribosomal protein L31)
- PRELID2 (PRELI domain containing 2)
- RPS13 (ribosomal protein S13)
- RIGI (RNA sensor RIG-I)
- RPL26 (ribosomal protein L26)
- SMYD3 (SET and MYND domain containing 3)
- MIDN (midnolin)
- ROCK2 (Rho associated coiled-coil containing protein kinase 2)
- ERBIN (erbb2 interacting protein)
- BCL2L1 (BCL2 like 1)
- RPL11 (ribosomal protein L11)
- RRBP1 (ribosome binding protein 1)
- RPS25 (ribosomal protein S25)
- MYO6 (myosin VI)
- CDK13 (cyclin dependent kinase 13)
- MYL12B (myosin light chain 12B)
- DST (dystonin)
- MAPK8 (mitogen-activated protein kinase 8)
- LMO7 (LIM domain 7)
- HSP90AA1 (heat shock protein 90 alpha family class A member 1)
- GULP1 (GULP PTB domain containing engulfment adaptor 1)
- S100A11 (S100 calcium binding protein A11)
- TNPO1 (transportin 1)
- CELF1 (CUGBP Elav-like family member 1)
- RAB10 (RAB10, member RAS oncogene family)

Set: Phenytoin (sodium)_AsPC-1
Phenytoin (sodium) perturbation in AsPC-1 cell line (Tahoe Therapeutics)
